CPC006 HA1E 6H-bo2 (inhibits rad51)-40.0
Homo sapiens, Enrichr library LINCS L1000 Chem Pert

Set type: genes differentially expressed after treatment with a drug or compound
Resource: https://clue.io/

Up-regulated or higher (27):
- ABCA4 (ATP binding cassette subfamily A member 4)
- ACO2 (aconitase 2)
- ADH5 (alcohol dehydrogenase 5 (class III), chi polypeptide)
- AKAP9 (A-kinase anchoring protein 9)
- APOC4 (apolipoprotein C4)
- ASGR2 (asialoglycoprotein receptor 2)
- BRCA2 (BRCA2 DNA repair associated)
- C19orf53 (chromosome 19 open reading frame 53)
- DICER1 (dicer 1, ribonuclease III)
- EPOR (erythropoietin receptor)
- HDGFL3 (HDGF like 3)
- HGD (homogentisate 1,2-dioxygenase)
- HSP90B1 (heat shock protein 90 beta family member 1)
- HSPH1 (heat shock protein family H (Hsp110) member 1)
- IGHM (immunoglobulin heavy constant mu)
- ILK (integrin linked kinase)
- KCNMA1 (potassium calcium-activated channel subfamily M alpha 1)
- MELK (maternal embryonic leucine zipper kinase)
- NOTCH1 (notch receptor 1)
- PHGDH (phosphoglycerate dehydrogenase)
- PTK2B (protein tyrosine kinase 2 beta)
- SIRT3 (sirtuin 3)
- SPATA6 (spermatogenesis associated 6)
- SPATA7 (spermatogenesis associated 7)
- VPS26C (VPS26 endosomal protein sorting factor C)
- ZC3H7B (zinc finger CCCH-type containing 7B)
- ZNF586 (zinc finger protein 586)

Down-regulated or lower (29):
ABCC6, ABCC8, ACAA2, AKAP13, ARID5B, BZW1, CARMIL1, CCR1, CHD8, COX7C, CPA2, DDX3X, DNAH6, DTNA, DTX2, F7, GM2A, GOLGA1, HAVCR1, IFT74, ITIH4, KCNK5, LYRM1, MAPKAPK2, NUS1P3,
PSMD9, RECK, TP53BP1, XBP1
